# GSE142025 EarlyDiabetNephropathy Hs Kidney

Organism: Homo sapiens
Source: Enrichr library Diabetes Perturbations GEO 2022
Set type: genes differentially expressed in disease samples or models against controls
Resource: https://appyters.maayanlab.cloud/#/Gene_Expression_T2D_Signatures

Up-regulated or higher (132):
- ADAMDEC1 (ADAM like decysin 1)
- AKR1B10 (aldo-keto reductase family 1 member B10)
- AREG (amphiregulin)
- ASTL (astacin like metalloendopeptidase)
- ATF3 (activating transcription factor 3)
- BTG2 (BTG anti-proliferation factor 2)
- CCL20 (C-C motif chemokine ligand 20)
- CCL3 (C-C motif chemokine ligand 3)
- CCL3L1 (C-C motif chemokine ligand 3 like 1)
- CCL3L3 (C-C motif chemokine ligand 3 like 3)
- CCL4 (C-C motif chemokine ligand 4)
- CCL4L2 (C-C motif chemokine ligand 4 like 2)
- CCL8 (C-C motif chemokine ligand 8)
- CD300LB (CD300 molecule like family member b)
- CD69 (CD69 molecule)
- CEP55 (centrosomal protein 55)
- CH25H (cholesterol 25-hydroxylase)
- CR2 (complement C3d receptor 2)
- CRISP2 (cysteine rich secretory protein 2)
- CTAGE15 (CTAGE family member 15)
- CXCL1 (C-X-C motif chemokine ligand 1)
- CXCL2 (C-X-C motif chemokine ligand 2)
- CXCL3 (C-X-C motif chemokine ligand 3)
- CXCL8 (C-X-C motif chemokine ligand 8)
- CXCR1 (C-X-C motif chemokine receptor 1)
- CXCR4 (C-X-C motif chemokine receptor 4)
- CYP26B1 (cytochrome P450 family 26 subfamily B member 1)
- CYP4F11 (cytochrome P450 family 4 subfamily F member 11)
- DMBT1 (deleted in malignant brain tumors 1)
- DPPA3 (developmental pluripotency associated 3)
- DUSP1 (dual specificity phosphatase 1)
- DUSP2 (dual specificity phosphatase 2)
- DUSP5 (dual specificity phosphatase 5)
- ECEL1 (endothelin converting enzyme like 1)
- EDN2 (endothelin 2)
- EGR1 (early growth response 1)
- EGR2 (early growth response 2)
- EGR3 (early growth response 3)
- ELF3 (E74 like ETS transcription factor 3)
- ERRFI1 (ERBB receptor feedback inhibitor 1)
- ESM1 (endothelial cell specific molecule 1)
- FAM9A (family with sequence similarity 9 member A)
- FCGR3B (Fc gamma receptor IIIb)
- FGA (fibrinogen alpha chain)
- FGB (fibrinogen beta chain)
- FOS (Fos proto-oncogene, AP-1 transcription factor subunit)
- FOSB (FosB proto-oncogene, AP-1 transcription factor subunit)
- GAD2 (glutamate decarboxylase 2)
- GADD45B (growth arrest and DNA damage inducible beta)
- GDF15 (growth differentiation factor 15)
- GEM (GTP binding protein overexpressed in skeletal muscle)
- GRIN1 (glutamate ionotropic receptor NMDA type subunit 1)
- GSTM1 (glutathione S-transferase mu 1)
- HABP2 (hyaluronan binding protein 2)
- HES1 (hes family bHLH transcription factor 1)
- HNRNPCL1 (heterogeneous nuclear ribonucleoprotein C like 1)
- HOXC12 (homeobox C12)
- ICOS (inducible T cell costimulator)
- IER2 (immediate early response 2)
- IFNG (interferon gamma)
- IL17C (interleukin 17C)
- IL1B (interleukin 1 beta)
- IL1RN (interleukin 1 receptor antagonist)
- IL6 (interleukin 6)
- INHBB (inhibin subunit beta B)
- IRS4 (insulin receptor substrate 4)
- JUN (Jun proto-oncogene, AP-1 transcription factor subunit)
- JUNB (JunB proto-oncogene, AP-1 transcription factor subunit)
- KLF4 (KLF transcription factor 4)
- KLF6 (KLF transcription factor 6)
- LIMS4 (LIM zinc finger domain containing 4)
- LY6G6C (lymphocyte antigen 6 family member G6C)
- LY6L (lymphocyte antigen 6 family member L)
- MAB21L3 (mab-21 like 3)
- MAFF (MAF bZIP transcription factor F)
- MMP20 (matrix metallopeptidase 20)
- MORC1 (MORC family CW-type zinc finger 1)
- MROH5 (maestro heat like repeat family member 5 (gene/pseudogene))
- MUC13 (mucin 13, cell surface associated)
- MUC3A (mucin 3A, cell surface associated)
- MYT1 (myelin transcription factor 1)
- NDUFC2-KCTD14 (NDUFC2-KCTD14 readthrough)
- NFKBIZ (NFKB inhibitor zeta)
- NKX2-3 (NK2 homeobox 3)
- NPIPA3 (nuclear pore complex interacting protein family member A3)
- NPIPA5 (nuclear pore complex interacting protein family member A5)
- NR4A1 (nuclear receptor subfamily 4 group A member 1)
- NR4A2 (nuclear receptor subfamily 4 group A member 2)
- NR4A3 (nuclear receptor subfamily 4 group A member 3)
- OR2G6 (olfactory receptor family 2 subfamily G member 6)
- OR2T10 (olfactory receptor family 2 subfamily T member 10)
- OR2T11 (olfactory receptor family 2 subfamily T member 11)
- OR2T2 (olfactory receptor family 2 subfamily T member 2)
- OR2T3 (olfactory receptor family 2 subfamily T member 3)
- OR2T34 (olfactory receptor family 2 subfamily T member 34)
- OR2T35 (olfactory receptor family 2 subfamily T member 35 (gene/pseudogene))
- OR2T5 (olfactory receptor family 2 subfamily T member 5)
- OR4F21 (olfactory receptor family 4 subfamily F member 21)
- OR56B1 (olfactory receptor family 56 subfamily B member 1)
- OSM (oncostatin M)
- PDK4 (pyruvate dehydrogenase kinase 4)
- PF4V1 (platelet factor 4 variant 1)
- PI3 (peptidase inhibitor 3)
- PPP1R15A (protein phosphatase 1 regulatory subunit 15A)
- PROK2 (prokineticin 2)
- PRR9 (proline rich 9)
- PTGS2 (prostaglandin-endoperoxide synthase 2)
- RASD1 (ras related dexamethasone induced 1)
- RBM24 (RNA binding motif protein 24)
- RBM46 (RNA binding motif protein 46)
- RGPD1 (RANBP2 like and GRIP domain containing 1)
- RGS1 (regulator of G protein signaling 1)
- RGS16 (regulator of G protein signaling 16)
- RGS2 (regulator of G protein signaling 2)
- RNF17 (ring finger protein 17)
- S100A8 (S100 calcium binding protein A8)
- SCGB1C2 (secretoglobin family 1C member 2)
- SIGLEC5 (sialic acid binding Ig like lectin 5)
- SKOR2 (SKI family transcriptional corepressor 2)
- SLC2A3 (solute carrier family 2 member 3)
- SOCS3 (suppressor of cytokine signaling 3)
- SOX9 (SRY-box transcription factor 9)
- TCP11X2 (t-complex 11 family, X-linked 2)
- TMEM278 (transmembrane protein 278)
- TREM1 (triggering receptor expressed on myeloid cells 1)
- VIP (vasoactive intestinal peptide)
- VMP1 (vacuole membrane protein 1)
- ZC3H12A (zinc finger CCCH-type containing 12A)
- ZFHX3 (zinc finger homeobox 3)
- ZFP36 (ZFP36 zinc finger CCCH-type)
- ZFP36L1 (ZFP36 like 1 zinc finger CCCH-type)
- ZIC5 (Zic family zinc finger 5)

Down-regulated or lower (132):
- ACTA1 (actin alpha 1, skeletal muscle)
- ACTL7A (actin like 7A)
- ADIG (adipogenin)
- ADIPOQ (adiponectin, C1Q and collagen domain containing)
- AGTR2 (angiotensin II receptor type 2)
- AGXT (alanine--glyoxylate aminotransferase)
- ARG1 (arginase 1)
- AWAT2 (acyl-CoA wax alcohol acyltransferase 2)
- BPIFA2 (BPI fold containing family A member 2)
- BRS3 (bombesin receptor subtype 3)
- CA9 (carbonic anhydrase 9)
- CFD (complement factor D)
- CHRNB2 (cholinergic receptor nicotinic beta 2 subunit)
- CIDEA (cell death inducing DFFA like effector a)
- CIDEC (cell death inducing DFFA like effector c)
- CKM (creatine kinase, M-type)
- CNNM1 (cyclin and CBS domain divalent metal cation transport mediator 1)
- CPNE6 (copine 6)
- CRISP1 (cysteine rich secretory protein 1)
- CST9 (cystatin 9)
- CXCR5 (C-X-C motif chemokine receptor 5)
- CYP1A1 (cytochrome P450 family 1 subfamily A member 1)
- DES (desmin)
- DKK4 (dickkopf Wnt signaling pathway inhibitor 4)
- DPT (dermatopontin)
- DRD2 (dopamine receptor D2)
- EDN3 (endothelin 3)
- EEF1A2 (eukaryotic translation elongation factor 1 alpha 2)
- EIF3CL (eukaryotic translation initiation factor 3 subunit C like)
- EPHA8 (EPH receptor A8)
- F2 (coagulation factor II, thrombin)
- FABP4 (fatty acid binding protein 4)
- FAM163B (family with sequence similarity 163 member B)
- GPA33 (glycoprotein A33)
- GPR151 (G protein-coupled receptor 151)
- GPR179 (G protein-coupled receptor 179)
- HAS1 (hyaluronan synthase 1)
- HEATR9 (HEAT repeat containing 9)
- HIGD2B (HIG1 hypoxia inducible domain family member 2B)
- HLA-DRB4 (major histocompatibility complex, class II, DR beta 4)
- HS3ST6 (heparan sulfate-glucosamine 3-sulfotransferase 6)
- IBSP (integrin binding sialoprotein)
- IFITM5 (interferon induced transmembrane protein 5)
- IGFBP6 (insulin like growth factor binding protein 6)
- IGFL1 (IGF like family member 1)
- IGFN1 (immunoglobulin like and fibronectin type III domain containing 1)
- INS-IGF2 (INS-IGF2 readthrough)
- INSM2 (INSM transcriptional repressor 2)
- IRX6 (iroquois homeobox 6)
- IZUMO1R (IZUMO1 receptor, JUNO)
- KCNA6 (potassium voltage-gated channel subfamily A member 6)
- KLHL10 (kelch like family member 10)
- KRT13 (keratin 13)
- LACRT (lacritin)
- LCE1C (late cornified envelope 1C)
- LCT (lactase)
- LGALS7 (galectin 7)
- LRRC71 (leucine rich repeat containing 71)
- LRRTM1 (leucine rich repeat transmembrane neuronal 1)
- LY6H (lymphocyte antigen 6 family member H)
- MB (myoglobin)
- MEOX1 (mesenchyme homeobox 1)
- MEPE (matrix extracellular phosphoglycoprotein)
- MMP1 (matrix metallopeptidase 1)
- MPC1L (mitochondrial pyruvate carrier 1 like)
- MPPED1 (metallophosphoesterase domain containing 1)
- MROH2B (maestro heat like repeat family member 2B)
- MYBPC1 (myosin binding protein C1)
- MYBPC2 (myosin binding protein C2)
- MYH2 (myosin heavy chain 2)
- MYH7 (myosin heavy chain 7)
- MYL2 (myosin light chain 2)
- MYO1H (myosin IH)
- NBPF6 (NBPF member 6)
- NCR3 (natural cytotoxicity triggering receptor 3)
- NKX6-2 (NK6 homeobox 2)
- NWD2 (NACHT and WD repeat domain containing 2)
- OR52W1 (olfactory receptor family 52 subfamily W member 1)
- ORM2 (orosomucoid 2)
- OSR2 (odd-skipped related transciption factor 2)
- OTOP2 (otopetrin 2)
- PGA5 (pepsinogen A5)
- PGLYRP2 (peptidoglycan recognition protein 2)
- PHOX2A (paired like homeobox 2A)
- PLIN1 (perilipin 1)
- POU3F1 (POU class 3 homeobox 1)
- PRG4 (proteoglycan 4)
- PRKAG3 (protein kinase AMP-activated non-catalytic subunit gamma 3)
- PRPH2 (peripherin 2)
- PRRT4 (proline rich transmembrane protein 4)
- PSCA (prostate stem cell antigen)
- QRFP (pyroglutamylated RFamide peptide)
- RBMY1E (RNA binding motif protein Y-linked family 1 member E)
- RDH8 (retinol dehydrogenase 8)
- REC114 (REC114 meiotic recombination protein)
- RIMBP3B (RIMS binding protein 3B)
- RPL36A-HNRNPH2 (RPL36A-HNRNPH2 readthrough)
- RPL9 (ribosomal protein L9)
- RPS4Y1 (ribosomal protein S4 Y-linked 1)
- RS1 (retinoschisin 1)
- RSPO3 (R-spondin 3)
- SAA1 (serum amyloid A1)
- SCARA5 (scavenger receptor class A member 5)
- SEBOX (SEBOX homeobox)
- SFRP2 (secreted frizzled related protein 2)
- SGCG (sarcoglycan gamma)
- SLC10A1 (solute carrier family 10 member 1)
- SLC1A7 (solute carrier family 1 member 7)
- SLC39A2 (solute carrier family 39 member 2)
- SLC7A13 (solute carrier family 7 member 13)
- SPDYC (speedy/RINGO cell cycle regulator family member C)
- STON1-GTF2A1L (STON1-GTF2A1L readthrough)
- SYNJ2BP-COX16 (SYNJ2BP-COX16 readthrough)
- TBC1D3K (TBC1 domain family member 3K)
- TBX18 (T-box transcription factor 18)
- TGM4 (transglutaminase 4)
- THRSP (thyroid hormone responsive)
- TIFAB (TIFA inhibitor)
- TMC1 (transmembrane channel like 1)
- TMOD4 (tropomodulin 4)
- TNFRSF6B (TNF receptor superfamily member 6b)
- TNFSF12-TNFSF13 (TNFSF12-TNFSF13 readthrough)
- TNNT3 (troponin T3, fast skeletal type)
- TREML1 (triggering receptor expressed on myeloid cells like 1)
- TRHR (thyrotropin releasing hormone receptor)
- UGT2A2 (UDP glucuronosyltransferase family 2 member A2)
- VHLL (VHL like)
- WDR38 (WD repeat domain 38)
- XIRP2 (xin actin binding repeat containing 2)
- ZAR1 (zygote arrest 1)
- ZC2HC1B (zinc finger C2HC-type containing 1B)
- ZP1 (zona pellucida glycoprotein 1)

Study: GSE142025
